Organism: Homo sapiens
Source: Harmonizome dataset Tahoe Therapeutics Tahoe 100M Perturbation Atlas
Set type: drug perturbation
Association: gene-drug perturbation associations by differential expression of gene following drug perturbation
Measurement: gene expression by RNA-seq

Increased expression (100):
ITGB1, PDE4D, DCBLD2, HNRNPA2B1, HSP90B1, EIF3A, EIF4G2, RRM2, YAP1, RTN4, TMEM41B, MKI67, PDE4B, EEF1A1, BIRC2, YBX3, BIRC3, EIF4A2, BCHE, LDHA, EGLN1, TNPO1, MARCHF6, ADGRG6, ATP11A,
HNRNPM, ASPH, YBX1, HSPA8, SMYD3, WWOX, XPO1, CENPF, HNRNPA1, CKAP5, NDUFV2, HNRNPH1, HIVEP2, HSP90AB1, PNN, AFG3L2, THOC1, PDK4, DYNC1H1, APLP2, KLF6, USP9X, KDM3A, ICE1, HUWE1,
CUBN, DEK, SP3, OGA, TBK1, RRAS2, RPS4X, TENM3, CLTC, HNRNPU, AXIN2, NCAPD2, HMGB2, ETNK1, CIP2A, GOLGB1, RFWD3, CSE1L, PTPN11, NPC1, PRRC2C, GASK1B, RACK1, CAPRIN1, EIF4B,
CAMTA1, PCBP3, DDX5, BRD2, CCDC88A, ELF2, PSMD2, CLNS1A, CALM2, SFPQ, EEF2, RALY, KTN1, SET, NEK7, BUB1, OS9, RBM25, VCL, TAS2R14, YWHAG, TPX2, STAT1, UAP1, ADAM17

Decreased expression (100):
SEMA3A, TMSB10, SLC2A3, EHBP1, SLC38A2, USP34, DPYD, AREG, RASAL2, BIRC6, CARD16, ZBTB20, ERC1, ERBB4, EIF4G3, HERC4, SYT1, PTMA, GARS1, RERE, SMURF2, ANXA1, FSTL5, ALDH1A1, HMGA2,
HSPB1, NR5A2, ANKRD28, SCD, MED13L, NEBL, SERPINB2, MYL12B, HSPA9, ANKRD12, IGF2BP2, SUPT3H, AKAP12, CLDN1, RPS3, EGR1, DTNA, PCDH7, EGFR, ROBO2, SLC7A11, DDIT3, NHSL1, TRIO, SBF2,
KSR2, NLGN1, BPTF, RSRC1, SPIDR, FCHSD2, MACF1, SRGAP1, NF1, PHF14, ZCCHC7, RPS19, VDAC1, CAMK2D, TTC3, RPL37A, TBC1D5, RPS29, DKK1, HMGA1, PTBP3, HS2ST1, KRR1, DIP2B, MBNL1,
TPI1, CCN2, RBMS3, TSPAN5, PICALM, S100A11, RPL12, RAD50, HSPA5, RIMS2, NFAT5, NABP1, ANKHD1, P4HA1, TMCC1, MTHFD2, BCAS3, FNIP1, EPHA5, TMEM135, MSRB3, TANC2, SKAP2, RPL35A, LPP

Set: Macitentan_A-427
Macitentan perturbation in A-427 cell line (Tahoe Therapeutics)
